Gene list: CRCGN016_MCF10A.WT.HP_24H:L15
Species: Homo sapiens
Database: Harmonizome dataset Carcinogenome Chemical Perturbation Carcinogenicity Signatures
Description: 1,2,3-trichloropropane 11.14 um perturbation at 24 h in MCF10A.WT.HP (Carcinogenome)
Set type: small molecule perturbation
Association: gene-small molecule perturbation associations by differential expression of gene following small molecule perturbation
Measurement: gene expression by L1000 assay

Increased expression (1):
- ADGRE5 (adhesion G protein-coupled receptor E5)

Decreased expression (14):
- BAG3 (BAG cochaperone 3)
- CHMP4B (charged multivesicular body protein 4B)
- ELAC2 (elaC ribonuclease Z 2)
- DNAJA3 (DnaJ heat shock protein family (Hsp40) member A3)
- CCDC86 (coiled-coil domain containing 86)
- BASP1 (brain abundant membrane attached signal protein 1)
- TRIB3 (tribbles pseudokinase 3)
- DERA (deoxyribose-phosphate aldolase)
- CCNB1 (cyclin B1)
- FICD (FIC domain protein adenylyltransferase)
- IPO13 (importin 13)
- KIF20A (kinesin family member 20A)
- TOMM34 (translocase of outer mitochondrial membrane 34)
- BPHL (biphenyl hydrolase like)
